# Diammonium Glycyrrhizinate_RPMI-7951

Organism: Homo sapiens
Source: Harmonizome dataset Tahoe Therapeutics Tahoe 100M Perturbation Atlas
Set type: drug perturbation
Association: gene-drug perturbation associations by differential expression of gene following drug perturbation
Measurement: gene expression by RNA-seq

Diammonium Glycyrrhizinate perturbation in RPMI-7951 cell line (Tahoe Therapeutics)

Increased expression (100):
STC1 B2M NDRG1 EGR1 CEMIP INHBA SPARC CXCL8 HLA-A TIMP3 IFI6 KCNMA1 FTL TGFBI SERPINE1 PPP1R15A LOC102724023 IGFBP3 ZFP36L1 IFITM3 SPOCK1 HLA-B ZBTB38 LOXL2 CD109
HDAC9 FMNL2 JUN ITPR1 JARID2 ANGPTL4 ZSWIM6 EML5 CADM1 ABL2 FOSB HIVEP2 PLOD2 TPI1 CCNL1 ARL4C WNT5A IER2 MMP12 LGALS3 RAB7A FOS REL ETS1 PAG1
HSP90AB1 ADM MTSS1 SP100 GRB10 CDH13 IFI44L COL5A1 RACK1 EEF2 ZFP36 PLOD1 INTS6 TMSB10 MMP2 PLEKHA4 SQSTM1 RPL23 TPM3 NSUN6 RND3 LGALS3BP IFITM1 GCNA PFKFB4
ARRDC3 LOX ZMIZ1 GADD45B PPDPF RPS12 PDE10A ISG15 ARIH1 RPS17 C1R TNFAIP3 TIMP1 PLIN2 NFKBIA NR4A2 P4HA1 COL5A3 SOD2 IGFBP5 ENO2 ECE1 ZHX2 ATF3 IL6

Decreased expression (100):
- GAPDH (glyceraldehyde-3-phosphate dehydrogenase)
- MT2A (metallothionein 2A)
- VIM (vimentin)
- HSPA5 (heat shock protein family A (Hsp70) member 5)
- FN1 (fibronectin 1)
- ITGB1 (integrin subunit beta 1)
- HSP90B1 (heat shock protein 90 beta family member 1)
- STAT1 (signal transducer and activator of transcription 1)
- CENPF (centromere protein F)
- CD44 (CD44 molecule (IN blood group))
- FRMD4A (FERM domain containing 4A)
- AFAP1 (actin filament associated protein 1)
- MKI67 (marker of proliferation Ki-67)
- PTMA (prothymosin alpha)
- WWTR1 (WW domain containing transcription regulator 1)
- ANLN (anillin, actin binding protein)
- ARL6IP1 (ARL6 interacting reticulophagy regulator 1)
- CALM2 (calmodulin 2)
- PGK1 (phosphoglycerate kinase 1)
- DCBLD2 (discoidin, CUB and LCCL domain containing 2)
- SMC4 (structural maintenance of chromosomes 4)
- GBE1 (1,4-alpha-glucan branching enzyme 1)
- AP3B1 (adaptor related protein complex 3 subunit beta 1)
- KDM3A (lysine demethylase 3A)
- MYH9 (myosin heavy chain 9)
- HMGB2 (high mobility group box 2)
- TOP2A (DNA topoisomerase II alpha)
- TPX2 (TPX2 microtubule nucleation factor)
- ZNF292 (zinc finger protein 292)
- NRP1 (neuropilin 1)
- RPLP1 (ribosomal protein lateral stalk subunit P1)
- RAD21 (RAD21 cohesin complex component)
- WDPCP (WD repeat containing planar cell polarity effector)
- NUCKS1 (nuclear casein kinase and cyclin dependent kinase substrate 1)
- YWHAZ (tyrosine 3-monooxygenase/tryptophan 5-monooxygenase activation protein zeta)
- XPO1 (exportin 1)
- CANX (calnexin)
- IQCJ-SCHIP1 (IQCJ-SCHIP1 readthrough)
- NF1 (neurofibromin 1)
- MAP4 (microtubule associated protein 4)
- ZBTB20 (zinc finger and BTB domain containing 20)
- ACTR2 (actin related protein 2)
- ZFAND3 (zinc finger AN1-type containing 3)
- PTPN14 (protein tyrosine phosphatase non-receptor type 14)
- CAPZA1 (capping actin protein of muscle Z-line subunit alpha 1)
- ANXA2 (annexin A2)
- KMT2E (lysine methyltransferase 2E (inactive))
- HNRNPU (heterogeneous nuclear ribonucleoprotein U)
- RPLP2 (ribosomal protein lateral stalk subunit P2)
- CDK19 (cyclin dependent kinase 19)
- KHDRBS1 (KH RNA binding domain containing, signal transduction associated 1)
- GLG1 (golgi glycoprotein 1)
- MBD5 (methyl-CpG binding domain protein 5)
- JMJD1C (jumonji domain containing 1C)
- ATP2B1 (ATPase plasma membrane Ca2+ transporting 1)
- SLC25A36 (solute carrier family 25 member 36)
- RPS13 (ribosomal protein S13)
- TNKS (tankyrase)
- PABPC1 (poly(A) binding protein cytoplasmic 1)
- RPS21 (ribosomal protein S21)
- ARPC2 (actin related protein 2/3 complex subunit 2)
- RRBP1 (ribosome binding protein 1)
- ANKIB1 (ankyrin repeat and IBR domain containing 1)
- TPM4 (tropomyosin 4)
- TCF12 (transcription factor 12)
- NBEAL1 (neurobeachin like 1)
- STAU1 (staufen double-stranded RNA binding protein 1)
- CKAP5 (cytoskeleton associated protein 5)
- RNF168 (ring finger protein 168)
- CENPE (centromere protein E)
- ACTN4 (actinin alpha 4)
- CALR (calreticulin)
- PHC2 (polyhomeotic homolog 2)
- ASPH (aspartate beta-hydroxylase)
- H1-0 (H1.0 linker histone)
- HDLBP (high density lipoprotein binding protein)
- FKBP1A (FKBP prolyl isomerase 1A)
- PRKRIP1 (PRKR interacting protein 1)
- LMNA (lamin A/C)
- RPL19 (ribosomal protein L19)
- HP1BP3 (heterochromatin protein 1 binding protein 3)
- SEC24D (SEC24 homolog D, COPII component)
- RPS6 (ribosomal protein S6)
- CDC27 (cell division cycle 27)
- NBAS (NBAS subunit of NRZ tethering complex)
- SCLT1 (sodium channel and clathrin linker 1)
- GCC2 (GRIP and coiled-coil domain containing 2)
- TRPC4AP (transient receptor potential cation channel subfamily C member 4 associated protein)
- PJA2 (praja ring finger ubiquitin ligase 2)
- KIF4A (kinesin family member 4A)
- ITGAV (integrin subunit alpha V)
- NKTR (natural killer cell triggering receptor)
- OGA (O-GlcNAcase)
- MIS18BP1 (MIS18 binding protein 1)
- DNAAF9 (dynein axonemal assembly factor 9)
- EYA1 (EYA transcriptional coactivator and phosphatase 1)
- NAMPT (nicotinamide phosphoribosyltransferase)
- RLF (RLF zinc finger)
- GOLGA4 (golgin A4)
- MORF4L1 (mortality factor 4 like 1)
